Tofacitinib (citrate)_NCI-H2122
Homo sapiens, Harmonizome dataset Tahoe Therapeutics Tahoe 100M Perturbation Atlas

Tofacitinib (citrate) perturbation in NCI-H2122 cell line (Tahoe Therapeutics)

Set type: drug perturbation
Association: gene-drug perturbation associations by differential expression of gene following drug perturbation
Measurement: gene expression by RNA-seq

Increased expression (100):
TXNIP, TXNRD1, LMO7, PDE10A, HDAC9, ANXA1, NFAT5, FAF1, MCTP1, TRIO, GBE1, GPBP1, ZC3HAV1, IMMP2L, GULP1, RUNX1, RAB3GAP1, ANO6, GALNT2, CELF1, SPAG9, TM4SF1, DYNC1H1, RAD51B, NAV2,
RB1CC1, TBC1D5, HM13, ABLIM1, NCKAP1, KCNMA1, WNK1, TPR, ASCC3, KLF5, MBNL1, TPD52, NALF1, ERRFI1, ARB2A, TUFT1, SLC38A1, AGO3, PBX3, USP34, TUSC3, AHR, HSP90AA1, HIVEP2, FTH1,
GPHN, NKD1, MYH9, GATAD2B, ECPAS, USP53, HMGA2, FLNB, KATNBL1, FRMD5, UBE2D3, BRWD1, CAMTA1, NAMPT, NR3C1, TBL1XR1, EXT1, PRELID2, ACAP2, RBPJ, FXR1, SPTBN1, MYCBP2, ABL2, GOLGB1,
IL6ST, USP24, TTC17, SYT1, PTK2, VPS13B, KRT17, JAK1, BTAF1, NCOA3, ZC3H11A, HNRNPU, FMN1, SMYD3, PTGR1, LRBA, AP1G1, RNF149, PAPOLA, GPC6, RIOK3, RERE, FOXP1, FMNL2, DIP2B

Decreased expression (100):
MUC16 GRB10 HSP90B1 AGAP1 PTPRM SEMA3C CEMIP ERO1A MYO1E INPP4B AKAP12 KIF13B ARHGAP21 IGFBP3 DLG1 HLA-B CEACAM5 PITPNC1 SPNS2 LIMCH1 LAMC2 MMAB MGAT5 CTNNA1 MED13
LGALS3 PTPN12 PAG1 GPCPD1 ITGA2 P4HB BRIP1 SEMA4B IFIH1 VCL PELI1 FNDC3B AK1 OSMR LAMB3 DOCK5 TPM4 GAPDH BACE2 ANKRD36C MACF1 ATP2C2 ANTXR2 MED13L TMEM41B
TMEM87A EXOC6B MAST4 MBOAT2 UBC TPT1 BASP1 SOX4 ABI1 SLC6A14 CSNK1A1 ITCH APBB2 PTMA RPLP0 DENND4A PDE4D CYP3A5 CNKSR3 CEACAM6 TMSB10 ABCG1 SERPINB1 AKAP13 VIM
SVIL MYOF CATSPERB MYO10 HMBOX1 ANKRD11 NLGN1 TFPI GMDS ATP13A3 GPRC5A NIPBL MON2 CD46 RAB2A ARHGAP32 YWHAZ RORA FHIT FOSL2 AKAP9 TPCN1 SNX9 ACTN4 BAIAP2L1
